# oxandrolone homo sapiens gpl96 gds1333 chdir

Organism: Homo sapiens
Source: Enrichr library Drug Perturbations from GEO 2014
Set type: genes differentially expressed after treatment with a drug or compound
Resource: http://www.ncbi.nlm.nih.gov/geo/

Up-regulated or higher (208):
217703_X_AT, 221419_S_AT, ACP1, ACTA1, ACTA2, ACTB, ACTC1, ACTG2, ACTN3, AF222691, AK023783, AMPD1, ANK1, ARL6IP5, ARPC2, ARPP19, ATF4, ATP1B1, ATP2A1, ATP2A2, ATP5F1A, ATP5F1B, ATP5MJ, ATP6V1F, B2M,
BCL6, BEX3, BLCAP, BRD3, BTG2, CA3, CACNG1, CALM1, CAMK2G, CAP2, CAPN3, CAPNS1, CASQ1, CCNG1, CD63, CDIPT, CEBPB, CFL1, CHRNA1, CKM, CLIC5, COX7C, CYCS, DDX3X, DEPTOR,
DNAJB1, DSTN, EEF1A1P9, EGR3, EIF1, EIF4A2, ENO3, FAM47E, FASTK, FHL1, FOS, FRZB, FTH1, FXYD1, GADD45A, GADD45B, GAPDH, GLRX, GLUL, GPD1, GRSF1, H3-3B, HACD1, HADHA, HIGD1A,
HK1, HLA-G, HMGN1, HNRNPA1, HNRNPA1P10, HNRNPAB, HSPA1A, HSPA1B, HSPA8, HSPB8, HUWE1, IER2, IER3, IGHM, INS-IGF2, JUN, JUND, KLHL41, KPNA3, LDB3, LDHA, LGALS1, LOC100507620, LRRFIP1, MAOA,
MB, MEF2C, MIR22HG, MORF4L1, MORF4L2, MYBPC1, MYBPC2, MYH1, MYH11, MYH2, MYH3, MYH4, MYH8, MYL1, MYL11, MYL2, MYL4, MYL6, MYOZ1, NAA50, NDRG2, NDUFA8, NDUFB5, NDUFS2, NEB,
NES, NGRN, NOMO3, NRAP, NREP, NUDC, NUDCD3, OAT, OLA1, OTUD4, PDIA6, PFKM, PGK1, PGM1, PKM, PLN, PPP1R3C, PPP3CB, PSME1, PTP4A2, PTPRO, PYGM, R3HDM4, RAB3GAP1, RBBP7,
RHOA, RHOQ, RPL37A, RPL4, RPL5, RPL7, RPS11, RRAD, RRAGD, RSRC2, RTN4, SEC11A, SELENOW, SERBP1, SETD3, SGK1, SKP1, SLC16A3, SLC24A3, SLC25A16, SLN, STARD7, SVIL, SYNE2, SYNM,
TAGLN, TBC1D4, TFRC, TLE1, TMEM38B, TNNC1, TNNC2, TNNI2, TNNT3, TNS1, TOB1, TOMM70, TPM1, TPM2, TPM3, TPT1, TRDN, TRIB1, TSPAN3, TTC3, TTN, TXN2, UCP2, UQCRC2, UQCRFS1,
UQCRH, URM1, VAPA, VDAC3, YWHAE, YWHAQ, ZNF106, ZNF146

Down-regulated or lower (61):
PPP1R1A RPL12 RPS18 RPS13 THBS4 RPS14 RPS3A RPL23A EEF1A1 RPL10 TXNIP RPL29 RPL17 RPL13A CSRP3 RPS17 ATP5PO MYL6B RPL31 221798_X_AT RPL3 RPL22 RPL13 RPS16 GSN
TUBA1A EEF1D RPS15 NOP53 DCN PDE4DIP TUBA1C RPL7A SMPX ACTG1 RPLP2 RPS28 RPS2 RPL15 EEF1G COL1A2 GHITM GNAS UBC GTF3A DES TUBA1B RPL27A MYL12B MYOZ2
CRYAB FN1 HADHB RPS19 RPS23 RPLP0 EEF1A2 RPS6 ACTN2 RPS10 ATP5MG

Study: GDS1333
